# CPC006 HA1E 6H-BRD-K31342827-12.12

Organism: Homo sapiens
Source: Enrichr library LINCS L1000 Chem Pert
Set type: genes differentially expressed after treatment with a drug or compound
Resource: https://clue.io/

Up-regulated or higher (57):
CLCN4, CD74, BAZ1B, ADH5, OGDH, APOOL, PIGF, BCL6, CDC45, PRAF2, ANXA11, FHL1, SYTL2, ZSWIM8, PRNP, DAP, CYP2A7P1, PVR, ARHGAP28, CCL19, CDK16, BNIP3L, NR0B1, NR0B2, NR3C1,
HINT1, HMBS, ITCH, AKAP9, ADCK2, EP400, CACNB2, DIPK2B, LAMA2, TCF21, KRT5, HACL2, MAT2A, CPOX, KIF18B, AKR1C3, GMDS, KAZALD1, PLEKHH3, ABCF1, DSG2, IL22RA1, JMJD7, PHC1, DTNB,
HMGA2, NAXD, NOTCH1, KMO, CBFA2T2, NFKBIB, LOC100287483

Down-regulated or lower (85):
- MTCL1 (microtubule crosslinking factor 1)
- DR1 (down-regulator of transcription 1)
- CAPN1 (calpain 1)
- CXCR1 (C-X-C motif chemokine receptor 1)
- TWF2 (twinfilin actin binding protein 2)
- ARRB2 (arrestin beta 2)
- BAHD1 (bromo adjacent homology domain containing 1)
- BMP7 (bone morphogenetic protein 7)
- HEG1 (heart development protein with EGF like domains 1)
- PPP1R7 (protein phosphatase 1 regulatory subunit 7)
- FCER2 (Fc epsilon receptor II)
- SMYD3 (SET and MYND domain containing 3)
- ECD (ecdysoneless cell cycle regulator)
- VPS28 (VPS28 subunit of ESCRT-I)
- CARMIL1 (capping protein regulator and myosin 1 linker 1)
- PKP3 (plakophilin 3)
- CD28 (CD28 molecule)
- GRIN1 (glutamate ionotropic receptor NMDA type subunit 1)
- CEP131 (centrosomal protein 131)
- CYB561 (cytochrome b561)
- IL1B (interleukin 1 beta)
- PSMA2 (proteasome 20S subunit alpha 2)
- KIF5B (kinesin family member 5B)
- FBXO28 (F-box protein 28)
- RAC2 (Rac family small GTPase 2)
- NUSAP1 (nucleolar and spindle associated protein 1)
- CRABP1 (cellular retinoic acid binding protein 1)
- UGGT1 (UDP-glucose glycoprotein glucosyltransferase 1)
- DNAH3 (dynein axonemal heavy chain 3)
- ESR1 (estrogen receptor 1)
- GET1 (guided entry of tail-anchored proteins factor 1)
- PPP1R17 (protein phosphatase 1 regulatory subunit 17)
- FN1 (fibronectin 1)
- STAT5B (signal transducer and activator of transcription 5B)
- FDFT1 (farnesyl-diphosphate farnesyltransferase 1)
- ATXN7L1 (ataxin 7 like 1)
- ATP2C1 (ATPase secretory pathway Ca2+ transporting 1)
- PHKG2 (phosphorylase kinase catalytic subunit gamma 2)
- CEACAM5 (CEA cell adhesion molecule 5)
- EBF2 (EBF transcription factor 2)
- EIF3B (eukaryotic translation initiation factor 3 subunit B)
- IPO9 (importin 9)
- ARHGAP25 (Rho GTPase activating protein 25)
- BID (BH3 interacting domain death agonist)
- CD7 (CD7 molecule)
- TFDP1 (transcription factor Dp-1)
- GNL3LP1 (G protein nucleolar 3 like pseudogene 1)
- CFLAR (CASP8 and FADD like apoptosis regulator)
- ACADL (acyl-CoA dehydrogenase long chain)
- NRP2 (neuropilin 2)
- CYP17A1 (cytochrome P450 family 17 subfamily A member 1)
- EHD3 (EH domain containing 3)
- CREM (cAMP responsive element modulator)
- FUBP1 (far upstream element binding protein 1)
- NOP16 (NOP16 nucleolar protein)
- HK1 (hexokinase 1)
- LYRM1 (LYR motif containing 1)
- APOC1 (apolipoprotein C1)
- NABP1 (nucleic acid binding protein 1)
- BNC2 (basonuclin zinc finger protein 2)
- ADM (adrenomedullin)
- APEH (acylaminoacyl-peptide hydrolase)
- CCDC25 (coiled-coil domain containing 25)
- CHRNA9 (cholinergic receptor nicotinic alpha 9 subunit)
- COPZ2 (coat protein complex I subunit zeta 2)
- RGS10 (regulator of G protein signaling 10)
- NUP62 (nucleoporin 62)
- PPARG (peroxisome proliferator activated receptor gamma)
- CACNB1 (calcium voltage-gated channel auxiliary subunit beta 1)
- AGK (acylglycerol kinase)
- ABCD3 (ATP binding cassette subfamily D member 3)
- EML3 (EMAP like 3)
- VIPAS39 (VPS33B interacting protein, apical-basolateral polarity regulator, spe-39 homolog)
- CETN1 (centrin 1)
- EDNRB (endothelin receptor type B)
- APLP2 (amyloid beta precursor like protein 2)
- BECN1 (beclin 1)
- CLN3 (CLN3 lysosomal/endosomal transmembrane protein, battenin)
- PRDX6 (peroxiredoxin 6)
- SMNDC1 (survival motor neuron domain containing 1)
- CUL4A (cullin 4A)
- OR2W1 (olfactory receptor family 2 subfamily W member 1)
- PCM1 (pericentriolar material 1)
- CHD7 (chromodomain helicase DNA binding protein 7)
- BBIP1 (BBSome interacting protein 1)
